# clorgiline-1604

Organism: Homo sapiens
Source: Enrichr library Old CMAP
Set type: genes differentially expressed after treatment with a drug or compound
Resource: http://www.broadinstitute.org/cmap/

Up-regulated or higher (100):
- CREBZF (CREB/ATF bZIP transcription factor)
- MAPK3 (mitogen-activated protein kinase 3)
- BPNT2 (3'(2'), 5'-bisphosphate nucleotidase 2)
- BRCA2 (BRCA2 DNA repair associated)
- E2F1 (E2F transcription factor 1)
- CRK (CRK proto-oncogene, adaptor protein)
- EDEM3 (ER degradation enhancing alpha-mannosidase like protein 3)
- HGF (hepatocyte growth factor)
- PPP1R10 (protein phosphatase 1 regulatory subunit 10)
- SAMD9 (sterile alpha motif domain containing 9)
- MZF1 (myeloid zinc finger 1)
- ZNF839 (zinc finger protein 839)
- NFAT5 (nuclear factor of activated T cells 5)
- LPIN2 (lipin 2)
- CANT1 (calcium activated nucleotidase 1)
- AAAS (aladin WD repeat nucleoporin)
- MT1HL1 (metallothionein 1H like 1)
- NT5E (5'-nucleotidase ecto)
- PPP1R7 (protein phosphatase 1 regulatory subunit 7)
- GBA1LP (glucosylceramidase beta 1 like, pseudogene)
- CXCR4 (C-X-C motif chemokine receptor 4)
- RAB33B (RAB33B, member RAS oncogene family)
- FTH1 (ferritin heavy chain 1)
- RPS6KA2 (ribosomal protein S6 kinase A2)
- DHX38 (DEAH-box helicase 38)
- LRRK1 (leucine rich repeat kinase 1)
- SMARCA5 (SNF2 related chromatin remodeling ATPase 5)
- SNTB2 (syntrophin beta 2)
- OAS1 (2'-5'-oligoadenylate synthetase 1)
- YIPF6 (Yip1 domain family member 6)
- CDK19 (cyclin dependent kinase 19)
- NCOA2 (nuclear receptor coactivator 2)
- ZNF232 (zinc finger protein 232)
- EMP1 (epithelial membrane protein 1)
- FMNL1 (formin like 1)
- CELSR3 (cadherin EGF LAG seven-pass G-type receptor 3)
- PPP1R16B (protein phosphatase 1 regulatory subunit 16B)
- RRP12 (ribosomal RNA processing 12 homolog)
- TULP3 (TUB like protein 3)
- CDCA3 (cell division cycle associated 3)
- RPS2 (ribosomal protein S2)
- H2BC12L (H2B clustered histone 12 like)
- ATXN7 (ataxin 7)
- PPP1CB (protein phosphatase 1 catalytic subunit beta)
- SLC16A7 (solute carrier family 16 member 7)
- RPS6KB1 (ribosomal protein S6 kinase B1)
- PPIG (peptidylprolyl isomerase G)
- TIA1 (TIA1 cytotoxic granule associated RNA binding protein)
- CIZ1 (CDKN1A interacting zinc finger protein 1)
- SP140L (SP140 like nuclear body protein)
- SUMO1 (small ubiquitin like modifier 1)
- RPS14P3 (ribosomal protein S14 pseudogene 3)
- SLC19A1 (solute carrier family 19 member 1)
- CD101 (CD101 molecule)
- NFE2L3 (NFE2 like bZIP transcription factor 3)
- ANXA3 (annexin A3)
- MAN1A1 (mannosidase alpha class 1A member 1)
- CEP152 (centrosomal protein 152)
- KLF10 (KLF transcription factor 10)
- SEL1L3 (SEL1L family member 3)
- ELF4 (E74 like ETS transcription factor 4)
- NUP205 (nucleoporin 205)
- RBFOX2 (RNA binding fox-1 homolog 2)
- RECQL4 (RecQ like helicase 4)
- CCNG2 (cyclin G2)
- NBPF10 (NBPF member 10)
- WIPF1 (WAS/WASL interacting protein family member 1)
- GAB2 (GRB2 associated binding protein 2)
- RABIF (RAB interacting factor)
- KLHL7 (kelch like family member 7)
- MINDY3 (MINDY lysine 48 deubiquitinase 3)
- MLH3 (mutL homolog 3)
- ALDH3B1 (aldehyde dehydrogenase 3 family member B1)
- CD300A (CD300a molecule)
- HIRA (histone cell cycle regulator)
- SLC25A40 (solute carrier family 25 member 40)
- ANKRA2 (ankyrin repeat family A member 2)
- RUBCN (rubicon autophagy regulator)
- SLC35A3 (solute carrier family 35 member A3)
- SMAD6 (SMAD family member 6)
- NACA4P (NACA family member 4, pseudogene)
- SMC2 (structural maintenance of chromosomes 2)
- COA1 (cytochrome c oxidase assembly factor 1)
- RAD17 (RAD17 checkpoint clamp loader component)
- BRD3 (bromodomain containing 3)
- ZNF318 (zinc finger protein 318)
- CS (citrate synthase)
- GLT8D1 (glycosyltransferase 8 domain containing 1)
- NDST2 (N-deacetylase and N-sulfotransferase 2)
- REL (REL proto-oncogene, NF-kB subunit)
- ARMC6 (armadillo repeat containing 6)
- GRK6 (G protein-coupled receptor kinase 6)
- CR1 (complement C3b/C4b receptor 1 (Knops blood group))
- SKIC3 (SKI3 subunit of superkiller complex)
- NDST1 (N-deacetylase and N-sulfotransferase 1)
- RBM12B (RNA binding motif protein 12B)
- JAG1 (jagged canonical Notch ligand 1)
- AP1B1 (adaptor related protein complex 1 subunit beta 1)
- DOCK10 (dedicator of cytokinesis 10)
- CPOX (coproporphyrinogen oxidase)

Down-regulated or lower (100):
ABHD18, ABT1, ACOT8, ACVR2A, ANKRD40, ARHGAP4, ATG2A, ATP6V0E2, BCL2L14, CD151, CD248, CD38, CD82, CHRNA2, CHRNB2, CHST4, CIC, CISH, CLPTM1, COLGALT2, CSTF3, CTDNEP1, CYP2A7, DEAF1, DENND1C,
DNAJC1, ESYT1, FBXL6, FMO4, FOS, GNAZ, GNG3, GPATCH3, GRM6, GTF2H4, GTF3C5, HOOK2, HYOU1, IFITM3, IFNA17, INPPL1, IRF2BP1, ITPKC, KCTD20, KRT38, LGALS9, LOC100133109, LOC157627, LOC729164, LRRC37A3,
LSP1, MADCAM1, MAPKAP1, MGAT1, MRM1, MTG1, NOC2L, NOC4L, NPM3, NSUN3, ORAI3, P2RY6, PAK1IP1, PARP16, PCOLCE2, PIK3R5, PIM2, PMM1, POLR3D, PTGES2, PUDP, RAB11FIP5, RAB3IL1, RFPL3, RIC8A,
SAC3D1, SCYL2, SDF2L1, SELP, SIRT6, SLC12A7, SLC25A22, SLC27A3, SLC35C1, SLC61A1, SPRING1, SPX, STYXL1, TCTN2, TERT, THAP7, TIPARP, TMEM243, TTC4, VPS37B, VPS39, XRCC2, ZNF189, ZNF263, ZNF282
